Organism: Homo sapiens
Source: Enrichr library L1000 Kinase and GPCR Perturbations
Set type: genes differentially expressed after knockdown, knockout, mutation or overexpression of the named gene
Resource: https://clue.io/

Up-regulated or higher (300):
ABHD8, ABT1, ACSL6, ADH1A, AKAP13, AKIRIN2-AS1, ALG12, ALOXE3, ALPI, AMBRA1, ANKS1B, ANP32CP, APBA3, APC2, ASB4, ASIC3, ASMTL-AS1, ATG3, ATP10A, ATP5F1D, AVIL, AVPR1A, BCL2L10, BEAN1, BMP3,
BRSK2, BTN2A2, BTN3A1, C22orf31, CABYR, CACNA1B, CACNA1G, CACNA1I, CACNB2, CCDC40, CCS, CCT8, CCT8L2, CDC14A, CDC25B, CDH7, CDH9, CDK5R1, CDKL5, CFAP46, CHRNA4, CHRNE, CLCN2, CLCN6, CMKLR1,
CNNM1, CNNM2, CNTN5, CPLANE2, CPLX2, CPT2, CPVL, CRHR2, CRYBA4, CTAGE11P, CTC1, CYTH3, DDO, DENND6B, DGKE, DGKI, DHCR7, DHDDS, DNASE1L2, DOT1L, DPY19L1P1, DPYSL4, DRD1, DRD3, DTNB,
DUX4L8, DYNC1LI1, EFCAB6, EGR2, ELAC2, ENTPD6, EXTL3, FAM168A, FCGR1A, FEZ2, FGF16, FOXD2, FOXE3, FSTL4, GADD45GIP1, GARNL3, GAS8-AS1, GCKR, GDNF, GFRA2, GJA3, GLP2R, GLRA1, GON4L, GPATCH8,
GPKOW, GPR135, GPT, GRIA3, GRIN2C, GUCY1B2, H2AC18, H2AC4, H2BC11, H2BC3, H3-4, H4C4, H4C8, HIVEP2, HLCS, HMOX1, HOXA6, HOXC5, HPR, HSD17B10, HSPA6, HTT, IDI2-AS1, IFT22, IGH,
ING2, INTS13, INTS3, IQCE, IRS4, JAK3, JMJD6, JPH3, KAZALD1, KCNC3, KCND3, KCNJ4, KDM6B, KIF3C, KIR2DL1, KRT19P2, LAGE3, LDLR, LENEP, LIAS, LIMS3, LINC03124, LLPH, LMBR1L, LMO4,
LOC100130741, LOC100131510, LOC220077, LOC440792, LONRF3, LRP5L, MAMLD1, MAP1A, MAP3K13, MAP3K9, MAPK4, MAPKAPK3, MAPKAPK5-AS1, MAST2, MBNL1, MDM2, MEFV, MEG3, MEGF6, MGAT5, MPIG6B, MRPL28, MRPS18C, MSL3, MTMR10,
MTRF1L, MYO7B, NARF, NCR1, NDST3, NEU2, NEUROG3, NF1, NFKB2, NHERF4, NOP14-AS1, NPC1, NPHP1, NPY4R, NR5A1, NXF2, ONECUT2, OPTN, OSGIN2, P2RY1, PAK6, PARD6B, PAX7, PCDHA3, PCDHB17P,
PDE3A, PHEX, PHF14, PHYHIP, PIWIL2, PKD2L2, PLA2G2E, PLA2G4C, PMS2P4, POLI, POLR2L, POU3F3, PPIEL, PPP2R5B, PRICKLE3, PRR14L, PRRG3, PSMB10, PSMD4, PTENP1, RAB27B, RAP1GAP, RAP2B, RAPSN, RASGRF1,
RBM34, RBMXL2, RDH8, REEP2, RELB, RNF17, RNF8, RPAIN, RPS13, RRP8, RUNX2, RXFP3, SCAND2P, SHC1, SHMT2, SIKE1, SIL1, SIRT3, SIRT4, SLC25A22, SLC25A30, SLC25A42, SLC37A1, SLC67A1-AS, SLC9A3,
SMPD1, SNAPC3, SNX29P2, SOX11, SPP1, SQSTM1, SSTR4, ST3GAL5, STAP2, STK25, TAPT1, TCP10L, TECPR2, TECTA, TFE3, TIGD6, TLX3, TMEM156, TOX, TREX2, TRIM46, TRPC3, TSKS, TTC23, TUBB1,
TULP1, UBE2B, ULBP1, USP2, VPS41, VSTM4, WIF1, WNT6, WNT8B, YIF1B, ZBTB7A, ZFP30, ZHX3, ZIC4, ZKSCAN5, ZNF174, ZNF205-AS1, ZNF442, ZNF460, ZNF471, ZNF507, ZNF770, ZNF780B, ZNRF4, ZZEF1

Down-regulated or lower (300):
AAAS, ACADVL, ADAM19, ADRA1A, ADRB3, AGBL5, ALDOA, AMOT, ANKRD26, AOC4P, API5, ARFRP1, ARSB, ARSD, ART1, ASF1B, AVPR1B, AVPR2, B3GAT3, B4GALT1, BLVRA, BRD7P3, C10orf95, C13ORF41, C1orf159,
C22orf46P, C3orf36, C8orf44, CA5A, CCDC57, CCDC81, CCNB2, CCNJL, CDADC1, CEACAM21, CEMP1, CENPO, CEP162, CFAP70, CFL1, CGGBP1, CHAF1A, CLCNKB, CLIC4, CNGB1, CNPY4, COG7, CPN1, CPSF1, CRYGD,
CTSE, CYP2A13, CYP2F1, CYP7B1, DCTN1, DHFR, DSN1, DTX2P1-UPK3BP1-PMS2P11, DUT, E2F1, E2F4, EDRF1, EEF1G, EFCAB11, EIF5, EPHA1, EPO, EPS15L1, EXOG, EXOSC2, FAM110D, FAM224A, FANCA, FEN1, FILIP1L,
FOXL1, FOXN1, GABARAPL3, GABRR2, GAN, GATA2, GJA8, GNL3LP1, GPR137, GPR32, GRM1, GSN-AS1, H1-1, H2AC15, H6PD, HADH, HIF3A, HIRIP3, HMGXB4, HNRNPK, HNRNPU, HOXB3, HOXD9, HTR1D, HTR7,
HUNK, HYDIN, IARS2, ID2B, IFNA17, IFNA21, IL21, ILRUN, ING4, INSRR, ITGAE, ITGB8, JPT2, KANK3, KCNAB3, KDM1A, KDM4C, KEL, KIF2C, KRT84, KRTAP5-9, KSR1, LAMA4, LIMK2, LINC01558,
LINC01587, LINC02249, LIPE, LMAN1L, LMF2, LOC100129648, LOC100131825, LOC100287590, LOC100288594, LOC100507164, LOC441204, LOC441601, LRAT, MASP1, MAT2A, MBL1P, MC5R, MCM4, MCM5, MCM7, MELK, MFAP3, MIA2, MIR600HG, MTAP,
MTFR1, MTHFD2, MTOR, MYCBP, MYL10, N4BP2L1, NADK, NAGLU, NASP, NCAPH2, NDST1, NFATC2IP, NIPAL3, NPY2R, NR2F6, NRAS, NUP160, NYX, OR1F1, OR1F2P, OSBPL7, OTOF, PADI4, PARP1, PCDHA5,
PCDHB1, PDIA2, PDPR, PHLDB1, PIGO, PKD1, PKMYT1, PLK4, PNN, PNPLA2, POLDIP3, POLR1HASP, PPARA, PPIP5K1, PPP2R5E, PPT2, PRAMEF11, PRKACG, PRSS53, PSMC3IP, PTPN1, RARB, RBBP9, RBM17, RBM4B,
REV1, RFNG, RGS7, RHO, RMND5B, RNASEH2A, ROS1, RPA1, RPL12, RPL13, RPL13A, RPL18, RPL23, RPL23A, RPL24, RPL27, RPL3, RPL30, RPL32, RPL34, RPL35A, RPL37, RPL4, RPL7A, RPL9,
RPS10, RPS12, RPS15A, RPS18, RPS19, RPS20, RPS23, RPS24, RPS28, RPS29, RPS3A, RPS4X, RPS6, RUVBL1, S100A13, S100A6, SARDH, SCCPDH, SCNN1A, SH3BP1, SHANK1, SHARPIN, SHMT1, SIRT5, SLC19A3,
SLC22A13, SLC24A1, SLC25A17, SLC6A2, SLC6A4, SMARCD1, SMC4, SOX30, SPTLC1, SRRM1, SRRT, SRSF1, ST7L, STEAP3, SZT2, TAFAZZIN, TAOK2, TARBP1, TBC1D2B, TBX6, TCL6, TDRD1, TEX15, TEX261, TFAP4,
TMEM165, TMEM209, TMEM63A, TMSB10, TNK2, TPGS2, TPT1, TRAIP, TROAP, TXNDC9, UBAP2L, USP49, VDAC1, VPS53, XCR1, ZCCHC4, ZDHHC17, ZKSCAN3, ZNF197, ZNF253, ZNF493, ZNF556, ZNF609, ZNF639, ZNF79

Gene list: GSK3A knockdown 96h HT29
